Organism: Homo sapiens
Source: Harmonizome dataset Carcinogenome Chemical Perturbation Carcinogenicity Signatures
Set type: small molecule perturbation
Association: gene-small molecule perturbation associations by differential expression of gene following small molecule perturbation
Measurement: gene expression by L1000 assay

Increased expression (41):
CARMIL1 SMARCD2 MYLK TLR4 ABCC5 ST3GAL5 IKBKE TREM1 NUDT9 SLC25A14 SSBP2 PMM2 GARRE1 MEST ADAT1 RRS1 DYNLT3 VGLL4 PLSCR3 NOL3 RAB21 NOSIP BCAP31 ANKRA2 EDN1
IKZF1 CST5 TLR2 EPHA3 ADGRG1 TENT4A KIAA1549L LAMB3 ARFGAP3 SERPINB8 ZNHIT6 FBP1 RMC1 DKC1 ADGRL4 PELI1

Decreased expression (61):
- PCNA (proliferating cell nuclear antigen)
- CCNB2 (cyclin B2)
- HMGCS1 (3-hydroxy-3-methylglutaryl-CoA synthase 1)
- PKIG (cAMP-dependent protein kinase inhibitor gamma)
- CDKN1B (cyclin dependent kinase inhibitor 1B)
- POLR2I (RNA polymerase II subunit I)
- GTPBP8 (GTP binding protein 8)
- HSD17B11 (hydroxysteroid 17-beta dehydrogenase 11)
- CD320 (CD320 molecule)
- IARS2 (isoleucyl-tRNA synthetase 2, mitochondrial)
- FGFR4 (fibroblast growth factor receptor 4)
- USP6NL (USP6 N-terminal like)
- GNAS (GNAS complex locus)
- TBCB (tubulin folding cofactor B)
- ADI1 (acireductone dioxygenase 1)
- ATP6V1D (ATPase H+ transporting V1 subunit D)
- PSRC1 (proline and serine rich coiled-coil 1)
- DERA (deoxyribose-phosphate aldolase)
- DDX3Y (DEAD-box helicase 3 Y-linked)
- MTA1 (metastasis associated 1)
- ACLY (ATP citrate lyase)
- ZMIZ1 (zinc finger MIZ-type containing 1)
- KCTD7 (potassium channel tetramerization domain containing 7)
- RPS4Y1 (ribosomal protein S4 Y-linked 1)
- TMEM147 (transmembrane protein 147)
- BGLAP (bone gamma-carboxyglutamate protein)
- SQLE (squalene epoxidase)
- RAI14 (retinoic acid induced 14)
- SNX11 (sorting nexin 11)
- PTPRS (protein tyrosine phosphatase receptor type S)
- CAPNS1 (calpain small subunit 1)
- MSMO1 (methylsterol monooxygenase 1)
- LIN37 (lin-37 DREAM MuvB core complex component)
- TCIRG1 (T cell immune regulator 1, ATPase H+ transporting V0 subunit a3)
- EIF5 (eukaryotic translation initiation factor 5)
- CYTH3 (cytohesin 3)
- ZNF692 (zinc finger protein 692)
- ZNF146 (zinc finger protein 146)
- COX6B1 (cytochrome c oxidase subunit 6B1)
- PLEKHJ1 (pleckstrin homology domain containing J1)
- ENTPD5 (ectonucleoside triphosphate diphosphohydrolase 5)
- OSMR (oncostatin M receptor)
- PSENEN (presenilin enhancer, gamma-secretase subunit)
- SLC20A2 (solute carrier family 20 member 2)
- SLIRP (SRA stem-loop interacting RNA binding protein)
- TBC1D5 (TBC1 domain family member 5)
- MPV17L-BMERB1 (MPV17L-BMERB1 readthrough)
- ZBED2 (zinc finger BED-type containing 2)
- AQP8 (aquaporin 8)
- DYNLL1 (dynein light chain LC8-type 1)
- SPINK5 (serine peptidase inhibitor Kazal type 5)
- LHX5 (LIM homeobox 5)
- NCF4 (neutrophil cytosolic factor 4)
- CD79B (CD79b molecule)
- LTC4S (leukotriene C4 synthase)
- ABCC4 (ATP binding cassette subfamily C member 4 (PEL blood group))
- CLCC1 (chloride channel CLIC like 1)
- ZNF276 (zinc finger protein 276)
- KIF1A (kinesin family member 1A)
- NVL (nuclear VCP like)
- MVD (mevalonate diphosphate decarboxylase)

Gene set: CRCGN011_HEPG2_24H:J05
2-oxo-1,1-dipropylhydrazine 1.33 um perturbation at 24 h in HEPG2 (Carcinogenome)
